# NDUFA2

Organism: Homo sapiens
Source: CM4AI KOLF21J CRISPRi Gene Perturbation Atlas, Harmonizome

Up-regulated genes (291):
ABI3 ABI3BP ACP2 ACSL1 ADAM7 ADAMTS20 ADAMTSL2 ADAMTSL4 ADCY10 ADH1A ADM2 ADSS2 AGTR1 ALDH5A1 ALLC AOC2 AOX1 APBA1 APCDD1L APOC4 ARC ARL4D ARPIN ASCL3 ATF4
ATP4A ATP6V0A4 AURKC AZIN2 BCAP31 BCL11B BEGAIN BEND5 BEND6 BEST4 BLOC1S3 BRINP3 C17orf100 C19orf73 C2orf81 C3 C4orf50 CA3 CACNA1B CAMK2B CASKIN2 CBY3 CCDC13 CCDC157 CCDC183
CCR10 CD164L2 CD200 CD300A CDC20B CDC37 CDC42EP1 CDC42EP2 CDH23 CDH24 CEACAM19 CER1 CFAP58 CHRFAM7A CHRNA9 CHRNB4 CHST13 CHST7 CLEC2L CMKLR1 CNDP1 CNST COL6A6 COL8A2 CRTC2
CXCL2 CYP4X1 DCAF10 DMC1 DNAJB5 DNAJB7 DPP4 DPYSL4 DUSP28 EBF2 EBLN2 EFCAB5 EFEMP2 EFR3B ENPP4 ENTPD3 ERFL EXD1 FAM110D FAM114A2 FAM222B FBXW10 FEM1C FER1L6 FGFR3
FKBP2 FLT3 FLVCR2 FOXI3 FUT2 FXYD2 GABRA4 GALE GALNT12 GDF6 GGT1 GH1 GHRHR GHRL GJC1 GNPTG GP1BA GRPEL2 GSG1L GUCY2F H2BC7 H3C11 HES7 HGS HHLA2
HLA-G HLF HMSD HPCA HSPA1L HSPB6 HTRA3 HUS1 IL12RB2 IL16 IL1RAPL2 IL23A ILDR1 INHBA INTS15 IQCN ITGBL1 ITPKC JAG2 KAT6B KCNIP3 KCNJ10 KCNJ9 KDM5A KIAA0513
KLHL14 KLHL32 KLK8 LAT LGALS9 LPIN3 LRATD1 LRG1 LRRC36 LRRC4 MANEAL MAP3K8 MAPT MARCOL MATN1 MCM8 MESP1 MEX3B MLLT1 MMP26 MSS51 MUCL3 MVP MX2 MYBPC1
NAA15 NDST3 NELL1 NFKB2 NPHS1 NPIPA5 NPR3 NPTN NSG2 NUTM1 OLFM2 OR52N2 OVCH2 PAPPA2 PARD3 PARP9 PCDH15 PCDHA13 PCDHB15 PCDHB9 PCDHGB2 PCSK4 PDIK1L PFDN6 PIGA
PKD2L2 PLAC8L1 PLD6 PLXNA3 PNMA6F POLR1A POMC POU2F3 PPP1R14C PPP1R14D PRADC1 PRB2 PREB PTGS1 PYCR3 RASGRP4 RBBP4 RFPL3 RPAP3 RPL3L RTKN2 RUNDC3A SCAI SCART1 SCML1
SCN4A SDS SEMA3B SERPINE3 SFTPD SHISA4 SLC16A8 SLC22A1 SLC29A4 SLC35A2 SMKR1 SOX15 SP140 SP140L SPAG8 SPINK6 SPOCK2 ST3GAL1 STAC2 SUPV3L1 TBC1D32 TBX20 TCP11L2 TECTA TEF
TEKT3 THOP1 TIGIT TMEM129 TMEM150B TMEM196 TMEM255A TMEM86A TMOD1 TMPRSS11E TNFRSF13C TNFRSF25 TNFSF15 TOM1 TP53TG5 TRDN TRHR TRIB3 TWIST1 UBE2L5 UCMA ULK3 UNC93B1 UPK3B USE1
VEGFC VEGFD VSIG10L VSTM4 WASHC3 WFIKKN1 XKR5 ZFP69 ZMYND12 ZNF16 ZNF213 ZNF571 ZNF572 ZNF723 ZNF750 ZNF879
